Organism: Homo sapiens
Source: Harmonizome dataset Carcinogenome Chemical Perturbation Carcinogenicity Signatures
Set type: small molecule perturbation
Association: gene-small molecule perturbation associations by differential expression of gene following small molecule perturbation
Measurement: gene expression by L1000 assay

Increased expression (28):
- MOK (MOK protein kinase)
- CYCS (cytochrome c, somatic)
- GNAI1 (G protein subunit alpha i1)
- STK10 (serine/threonine kinase 10)
- CIAO3 (cytosolic iron-sulfur assembly component 3)
- RPP38 (ribonuclease P/MRP subunit p38)
- NUDT9 (nudix hydrolase 9)
- GSTZ1 (glutathione S-transferase zeta 1)
- GATA3 (GATA binding protein 3)
- CXCR4 (C-X-C motif chemokine receptor 4)
- TLR4 (toll like receptor 4)
- COL11A1 (collagen type XI alpha 1 chain)
- IKBKE (inhibitor of nuclear factor kappa B kinase subunit epsilon)
- AKT1 (AKT serine/threonine kinase 1)
- MAGEA6 (MAGE family member A6)
- JADE2 (jade family PHD finger 2)
- PARP2 (poly(ADP-ribose) polymerase 2)
- NME3 (NME/NM23 nucleoside diphosphate kinase 3)
- TIPARP (TCDD inducible poly(ADP-ribose) polymerase)
- EVL (Enah/Vasp-like)
- CD40 (CD40 molecule)
- DCUN1D4 (defective in cullin neddylation 1 domain containing 4)
- ETS1 (ETS proto-oncogene 1, transcription factor)
- RASSF1 (Ras association domain family member 1)
- ZNF318 (zinc finger protein 318)
- KCTD5 (potassium channel tetramerization domain containing 5)
- HAUS7 (HAUS augmin like complex subunit 7)
- NUDT1 (nudix hydrolase 1)

Decreased expression (17):
CCNB2, GNAS, TWF2, PCNA, OXA1L, MAP4K4, SPAG4, STUM, SUPV3L1, PRPF4, ASAH1, NRIP1, NR2F6, YTHDF1, TTLL7, RNF167, ACVR2A

Set: CRCGN011_HEPG2_24H:A21
phthalic anhydride 9.95 um perturbation at 24 h in HEPG2 (Carcinogenome)
